Organism: Homo sapiens
Source: Harmonizome dataset CM4AI KOLF21J CRISPRi Gene Perturbation Atlas
Set type: gene perturbation
Association: gene-gene perturbation associations by differential expression of gene A following perturbation of gene B
Measurement: gene expression by RNA-seq

Increased expression (225):
RASGRF1, CFAP47, KRT86, OTOA, COMP, HES7, RAD21L1, TUBA3D, SNX31, IZUMO3, SPATA22, C11orf96, VTCN1, SPINK1, CHRNA6, NR1H4, TDO2, CFHR5, CHADL, IZUMO4, TMEM132D, CHRNB2, ETV2, MINAR2, ADRA2A,
NOS2, SLC6A1, CELF6, SDR9C7, FAM187B, FOLR1, ROBO4, OR52H1, PTP4A1, SLC6A3, C1orf141, UGT1A8, KLHL33, CCDC187, CELA1, TTLL8, CX3CR1, S100A1, NPIPA7, WNT8B, TRPC5OS, PTGER2, THRSP, PGBDF, ADTRP,
SH2D6, UCP1, PTH2, ADH1B, SPINT3, PTGFR, PRDM13, CFHR3, GPR6, GUCY1A1, SPATS1, PCDHGA9, PROP1, CLDN14, FRG2C, RSPH4A, ABCC11, JAML, DNAAF6, SAXO5, PPIAL4H, SPMIP3, LOC124903233, SMIM45, SPAAR,
RHEX, CLTRN, PAPOLB, TSPAN1, THPO, PTGDR2, PTPRC, SLC35D3, RAB44, CD300LG, FAM3D, TAS2R7, PIK3CG, HPR, TBX10, ARL14EPL, LTB, TAS1R1, S100B, MYOC, CXCL14, IDO2, CIMIP2B, ACKR2, MRLN,
CNTF, ERICH3, CT55, LCNL1, EFCAB3, ADGRA1, QNG1, CTAGE9, SHOX2, MYF6, CHRFAM7A, KCNC2, OR9Q1, STAB1, MRPL47, SLC25A52, TFAP2D, ITGBL1, TH, CYSLTR1, RNASE11, TRADD, PPP1R14D, PLA1A, CLEC9A,
FCRLA, PRH2, ESPNL, HLA-DMB, VMO1, RIIAD1, ISL1, KCNN4, HTR1E, TCP11X2, CD244, CBX8, ALDH3B2, TRIM55, CAGE1, VWA3A, VWA3B, UPK1B, FAM25C, MYOZ2, A1CF, OR51I2, CXCL2, PPP1R3G, ZPLD1,
ARMCX6, FUT3, PADI6, GCM2, PPP1R3A, CROCC2, ZNF804B, RBP4, ABRA, LDHC, ASCL3, ZNF648, THEM6, ABCA12, CLK3, CHP2, GRIN3A, FNDC4, SRSF2, ZNF45, USP16, ANGPT1, RNF103, NKX3-1, FBXO16,
BAIAP2L2, JMY, KIRREL3, TBPL1, ZFP41, ZNF830, ARSL, TRIAP1, PIH1D2, OCLN, OTULIN, CAMKV, POU3F1, KANTR, CPTP, CENPV, MRC1, NPHP4, MYRF, DDX17, PHF13, TOR1A, SELENOK, MEGF6, MACO1,
CENPA, SIKE1, ZNF771, MED15, SH3BGRL2, ZNF468, UNC93A, PCDHB12, CD1D, ADAM33, NEK10, GAREM1, ZNF808, MTHFD1L, PNISR, JUND, FDXR, GCSH, PHOSPHO2, ZNF723, TTPA, SMAD2, EHD2, DNAJC24, STIMATE

Decreased expression (84):
PRSS3 COL11A2 DUSP15 RGPD5 WDR72 DNAH12 IL4I1 AMIGO1 ABCC3 SPOCK2 NTSR1 SHOX C9orf57 KCNJ4 ZNF324B ADAM29 SFTA2 SLC22A14 EMX1 TRPA1 NPIPB7 INSL3 CSF1R PP2D1 ICOSLG
ZNF804A KLK4 CPZ OR2A1 NFKB2 SSC5D C2CD4A CUL7 RUVBL2 REEP4 L3MBTL3 H2BC15 CYP27A1 SLC2A14 MMS19 RTF2 THAP11 PTCD3 NPIPA2 TULP2 RPS6KA6 FHIP2B CKMT1A C1orf53 ZNF616
RASGEF1A AQP5 PLEKHD1 SYDE2 DNAL1 GALNT12 CARNMT1 IGSF1 ACSL6 LHX8 SYNPO2L SMARCD2 RFXANK NCAPH2 NDST2 ACOT7 HES1 IQSEC1 PRRX2 SPATA6L COPG1 MTNR1A ZFP28 ANGEL2 FIP1L1
FGFR1 KIDINS220 MAP2K2 PLEKHA7 RNF157 E2F7 SPCS2 MSL1 USP21

Gene list: KSR1
kinase suppressor of ras 1.  (NCBI Entrez Gene Database, 8844)
